Organism: Homo sapiens
Source: Harmonizome dataset LINCS L1000 CMAP Signatures of Differentially Expressed Genes for Small Molecules
Set type: small molecule perturbation
Association: gene-small molecule associations by differential expression of gene following small molecule perturbation
Measurement: gene expression by L1000 assay

Increased expression (8):
1060P11.3, ATM, EREG, F2RL1, FOSL2, KRT17, NTRK2, PON2

Decreased expression (11):
CXCL10 CXCL9 DCN FST GNAS INSIG1 PDGFRA SLC16A3 TIMM17B TIMP3 TNS3

Set: BRD-K88172511_naltrexone_VCAP_6.0_h_10.0_um
